Organism: Homo sapiens
Source: Harmonizome dataset Carcinogenome Chemical Perturbation Carcinogenicity Signatures
Set type: small molecule perturbation
Association: gene-small molecule perturbation associations by differential expression of gene following small molecule perturbation
Measurement: gene expression by L1000 assay

Increased expression (42):
- NOTCH1 (notch receptor 1)
- NMU (neuromedin U)
- ARL4C (ARF like GTPase 4C)
- LYN (LYN proto-oncogene, Src family tyrosine kinase)
- RPP38 (ribonuclease P/MRP subunit p38)
- ZFP36 (ZFP36 zinc finger CCCH-type)
- PPARG (peroxisome proliferator activated receptor gamma)
- ALDOC (aldolase, fructose-bisphosphate C)
- UBQLN2 (ubiquilin 2)
- CIAO3 (cytosolic iron-sulfur assembly component 3)
- P4HTM (prolyl 4-hydroxylase, transmembrane)
- ABCC5 (ATP binding cassette subfamily C member 5)
- BACE2 (beta-secretase 2)
- TBPL1 (TATA-box binding protein like 1)
- GSTZ1 (glutathione S-transferase zeta 1)
- HLA-DRA (major histocompatibility complex, class II, DR alpha)
- IKBKE (inhibitor of nuclear factor kappa B kinase subunit epsilon)
- TBC1D31 (TBC1 domain family member 31)
- CYB561 (cytochrome b561)
- SLC37A4 (solute carrier family 37 member 4)
- CEBPZ (CCAAT enhancer binding protein zeta)
- SLC75A1 (solute carrier family 75 member 1)
- DHDDS (dehydrodolichyl diphosphate synthase subunit)
- MSH2 (mutS homolog 2)
- CHAC1 (ChaC glutathione specific gamma-glutamylcyclotransferase 1)
- LEP (leptin)
- LPAR2 (lysophosphatidic acid receptor 2)
- BIRC2 (baculoviral IAP repeat containing 2)
- KRT81 (keratin 81)
- SRC (SRC proto-oncogene, non-receptor tyrosine kinase)
- GPATCH8 (G-patch domain containing 8)
- NSDHL (NAD(P) dependent 3-beta-hydroxysteroid dehydrogenase NSDHL)
- GPD1 (glycerol-3-phosphate dehydrogenase 1)
- WDTC1 (WD and tetratricopeptide repeats 1)
- DYNC2I1 (dynein 2 intermediate chain 1)
- PCBP3 (poly(rC) binding protein 3)
- SCRN1 (secernin 1)
- SNCG (synuclein gamma)
- HEBP2 (heme binding protein 2)
- CREG1 (cellular repressor of E1A stimulated genes 1)
- DHX32 (DEAH-box helicase 32 (putative))
- TRAPPC14 (trafficking protein particle complex subunit 14)

Decreased expression (33):
HERPUD1, PCCB, C2CD5, TIMM9, FASTKD5, MRPS2, EPB41L2, LDHD, NRIP1, PGM1, FAIM, FGFR4, OXA1L, CASP7, NR2F6, CEP70, ST6GALNAC2, UBE2W, TOR1A, CASP3, ZFYVE16, DDX3Y, PDIA5, RBM6, PAEP,
OTUD4, RPS6KB1, SLC25A24, PLSCR4, NXPE3, ATP6V1B1, ILK, BCCIP

Gene set: CRCGN008_HEPG2_24H:J14
DMSO perturbation at 24 h in HEPG2 (Carcinogenome)
